Set: NCR2
Species: Homo sapiens
Database: Harmonizome dataset LINCS L1000 CMAP CRISPR Knockout Consensus Signatures
Description: natural cytotoxicity triggering receptor 2.  (NCBI Entrez Gene Database, 9436)
Link: https://ncbi.nlm.nih.gov/gene/9436
Set type: gene perturbation
Association: gene-gene associations by differential expression of gene A following perturbation of gene B
Measurement: gene expression by L1000 assay

Increased expression (250):
ABLIM1, XIC, MAP7, ZDHHC6, KLF6, GABRP, MTUS1, MPO, CNTN1, ANXA3, PEG3, TNFAIP3, CXCL8, EIF2S3, NEBL, RARRES1, TARBP1, KRT23, ACTN1, BSPRY, DLK1, S100P, ALDH1A1, MYO5C, WDR7,
TACSTD2, CXCL1, AKAP12, RASSF2, MUC16, KRT7, CD14, LCN2, OPTN, LIMCH1, SSR3, BHLHE41, PROM1, GLIPR1, KLK10, SCGB2A1, MYOF, ANXA1, SRSF5, GOLGA8A, LTBP2, SFRP1, ALCAM, SLC12A2, F3,
SPRR3, COG7, MGLL, MEG3, FNDC3B, CES1, GALNT7, AUTS2, TGM2, MCM2, WASHC4, FHL1, BIK, SOBP, COBL, TNFSF10, ATP6V1D, CREB3L2, CLDN7, SERPINB1, ANO1, DST, SSBP2, SERPINB2, EGR1,
DLST, TREM1, ARL6IP5, SORBS2, PITX1, PTHLH, SLC1A3, HACD1, CLDN10, CRK, ALDH1A3, CRYBG3, GRAMD2B, NCAM1, IFI44L, PLAGL1, CD163, DAB2, LAIR1, SOX9, MNAT1, RIPK2, ASCL1, DIXDC1, TMCC1,
BEX4, FMO2, RBMS1, KLK6, HSP90B1, JMJD6, CNN1, ATF3, KHDRBS3, KLF9, EIF5A, ATP9A, MBD2, TAGLN2, GUCY2C, DTX4, SORL1, SLC4A4, STX7, TSPAN1, PDE4DIP, ETHE1, GATA6, CDH2, MFAP5,
GASK1B, CX3CL1, FRMD4B, NOLC1, TPM4, ATP5F1C, PLK3, TMOD3, ERAP2, LTF, ETS1, ZYX, NRCAM, CXCL12, LPXN, MS4A3, PDE4B, RSL1D1, OSBPL1A, ELF5, EDN1, TGFBR2, CCNG1, LYN, MSX1,
COL9A3, LIPG, LXN, H2AC6, CYBB, SHTN1, MARCKS, CHD9, B4GALT1, ADAM28, PRKCH, TNFAIP2, SRSF1, HSP90AA1, IRF6, OXTR, ZKSCAN1, ACTG2, MBD1, BMP4, GSN, HSPD1, ADGRE1, LGMN, RGS5,
KDELR3, EYA2, TMEM230, KCTD12, KIF5C, TRIM16, CHP1, GNAS, RSRC2, ASPH, PFKP, SPTBN1, ZNF91, PXDN, GUCY1A1, YIPF5, ZNF706, RRAGD, SELENOT, CALD1, ADAMTS5, VPS13B, FXYD6, ADAM10, MPHOSPH8,
MKI67, SLPI, SPRY2, PCYOX1, FBN1, ARMCX2, PLEKHS1, EIF6, NPR3, PLAUR, CRABP2, ALDH6A1, NFIB, B3GNT2, EHF, ESRP1, ZMYND11, BAZ2B, FAM171A1, DUSP10, RSRP1, RNF130, MPDZ, GDI2, ICA1,
FOXC1, FBN2, RHOBTB1, PDE8B, PNN, BTG1, NFKBIA, FZD6, PDZRN3, ATP5MJ, ERP44, SAT1, YPEL5, PADI2, CAPN6, MAFF, PEG10, ZFHX4, IL1B, ABCA1, TFRC, TMPRSS4, PODXL, MUC5B, AHCYL1

Decreased expression (248):
RPS4Y1, CXCL14, EIF1AY, TPSAB1, DEGS1, SYNGR3, JCHAIN, CHI3L1, HOPX, FRZB, KDM5D, AQP3, LEF1, SNX10, FGFR3, THY1, AEBP1, NPY1R, SERPINE2, MYBL1, PLIN2, AKR1C1, NELL2, SLC3A1, CYP1B1,
CRISPLD2, IGFBP1, CD40, ZNF217, FBLN1, SKIC2, NPTX2, RNASE1, PHTF2, IL7R, USP7, BCAT2, APOD, CTSK, DNAJA3, AKR7A2, SPON2, TAX1BP3, EMP3, COMP, COL6A2, HPGD, NEFH, CLGN, SLC25A14,
CDC20, ID1, SLC7A8, IPO13, ABCC4, DDX3Y, ALOX15B, PRDX2, NMU, COCH, ADAT1, LY6E, WTAP, PTK2B, GJA1, CD320, TOB1, NVL, FXYD2, ARG2, SPRED2, TMEM106B, CYB5A, ARNT2, RXRA,
TMEM158, PKP1, CYP26B1, ISYNA1, MPC2, AKR1C2, ADIRF, FST, NTS, CDC7, TECR, NETO2, MDK, SUCO, CASP10, SLC37A4, BCL7B, PSPH, FTH1, EEF1A2, RACGAP1, ITPR3, CAMSAP2, ANXA4, NFATC3,
CTH, KCNS3, IL13RA2, FCGR2B, GCLM, G3BP2, PTGS2, FKBP1B, KAT2B, PSMD4, SIKE1, TOR3A, P3H2, PDPK1, CNIH4, C4BPA, ACAN, KRT1, TSPAN4, C11orf24, NAMPT, PPP1R3C, MCUR1, P4HA1, CEP15,
BRINP1, CREBBP, MFHAS1, RNF19B, RAB33A, SMYD3, NOTCH3, TNFAIP6, ELF4, CAV1, SELENBP1, PLPPR1, LSM4, SOCS1, SDC1, TATDN2, KRAS, ELN, TMEM106C, UROD, BRD4, GCG, C1R, ZBTB18, TMEM45A,
GGH, MMD, NCOA2, PAQR3, LSM5, DCXR, HOXD1, VAMP2, MT1M, REX1BD, CD38, YTHDF2, PRSS3, AZF1, EPHB6, PLEKHM1, IGFBP6, RBBP8, GSPT2, CACNA2D2, PTP4A3, SH3BGRL3, DHCR24, SV2B, HSD17B2,
CA12, HMGB2, OGFOD3, PLA1A, PFDN4, SFTPD, DMBT1, ADGRG2, SLC6A8, ANGPTL2, NUSAP1, PRKCZ, ACOT7, NRGN, BNIP3, RAPGEF2, ARL4A, LORICRIN, C1orf174, PDE4A, NUP54, ACP5, UAP1, FGFR1, DESI1,
CHAC1, TSNAX, SIDT2, DSC1, KIAA0232, TUBB2B, THAP7, PNOC, GLRX2, FRG1, WDR13, GPX3, POLE2, VCAM1, MAOA, SNAI2, ALOX5, FAM162A, ATP5ME, RPA3, PHGDH, TMEM38B, AADAC, XCL1, KRT10,
FKBP11, RNF43, LAMC1, ODC1, CHMP6, COL17A1, PRDX4, EML3, COL2A1, FABP1, ORC1, FBLN2, LSM6, AKAP7, SERPINI1, LPCAT1, CCL19, DBF4, TGFBI, PLCB3, STAG2, FASN, LRRC15
